Gene set: BRD-K03736784_-666_HT29_6.0_h_10.0_um
Species: Homo sapiens
Database: Harmonizome dataset LINCS L1000 CMAP Signatures of Differentially Expressed Genes for Small Molecules
Set type: small molecule perturbation
Association: gene-small molecule associations by differential expression of gene following small molecule perturbation
Measurement: gene expression by L1000 assay

Increased expression (62):
- CNN3 (calponin 3)
- CP (ceruloplasmin)
- HSPH1 (heat shock protein family H (Hsp110) member 1)
- MAP1LC3B (microtubule associated protein 1 light chain 3 beta)
- CTH (cystathionine gamma-lyase)
- IGFBP3 (insulin like growth factor binding protein 3)
- WSB1 (WD repeat and SOCS box containing 1)
- DDIT4 (DNA damage inducible transcript 4)
- ZNF394 (zinc finger protein 394)
- AEBP1 (AE binding protein 1)
- MED13 (mediator complex subunit 13)
- IER5 (immediate early response 5)
- IGKV1-5 (immunoglobulin kappa variable 1-5)
- RGS10 (regulator of G protein signaling 10)
- MAFF (MAF bZIP transcription factor F)
- PDE4B (phosphodiesterase 4B)
- HP (haptoglobin)
- SLC5A3 (solute carrier family 5 member 3)
- THBD (thrombomodulin)
- GLUL (glutamate-ammonia ligase)
- JUN (Jun proto-oncogene, AP-1 transcription factor subunit)
- BAG3 (BAG cochaperone 3)
- SERPING1 (serpin family G member 1)
- TRBC1 (T cell receptor beta constant 1)
- ATF3 (activating transcription factor 3)
- SULF1 (sulfatase 1)
- ABHD4 (abhydrolase domain containing 4, N-acyl phospholipase B)
- DNAJB4 (DnaJ heat shock protein family (Hsp40) member B4)
- CDKN1A (cyclin dependent kinase inhibitor 1A)
- H2BC8 (H2B clustered histone 8)
- CSRP2 (cysteine and glycine rich protein 2)
- GULP1 (GULP PTB domain containing engulfment adaptor 1)
- HSPA6 (heat shock protein family A (Hsp70) member 6)
- UGDH (UDP-glucose 6-dehydrogenase)
- NXF1 (nuclear RNA export factor 1)
- IGLJ3 (immunoglobulin lambda joining 3)
- HMOX1 (heme oxygenase 1)
- FN1 (fibronectin 1)
- APPBP2 (amyloid beta precursor protein binding protein 2)
- KIF14 (kinesin family member 14)
- SERINC5 (serine incorporator 5)
- LEF1 (lymphoid enhancer binding factor 1)
- OGA (O-GlcNAcase)
- 1060P11.3
- ZEB1 (zinc finger E-box binding homeobox 1)
- DNAJA1 (DnaJ heat shock protein family (Hsp40) member A1)
- SLC7A11 (solute carrier family 7 member 11)
- IGHM (immunoglobulin heavy constant mu)
- PMAIP1 (phorbol-12-myristate-13-acetate-induced protein 1)
- MIR22HG (MIR22 host gene)
- TMSB15A (thymosin beta 15A)
- IGHD (immunoglobulin heavy constant delta)
- JMJD6 (jumonji domain containing 6, arginine demethylase and lysine hydroxylase)
- DNAJB9 (DnaJ heat shock protein family (Hsp40) member B9)
- ZIC1 (Zic family zinc finger 1)
- IGKV4-1 (immunoglobulin kappa variable 4-1)
- HERPUD1 (homocysteine inducible ER protein with ubiquitin like domain 1)
- YPEL5 (yippee like 5)
- IFRD1 (interferon related developmental regulator 1)
- FOSL1 (FOS like 1, AP-1 transcription factor subunit)
- HLA-DQA1 (major histocompatibility complex, class II, DQ alpha 1)
- AZIN1 (antizyme inhibitor 1)

Decreased expression (25):
- GATA2 (GATA binding protein 2)
- PCNA (proliferating cell nuclear antigen)
- FLNA (filamin A)
- PRMT1 (protein arginine methyltransferase 1)
- CD320 (CD320 molecule)
- SORL1 (sortilin related receptor 1)
- MRPS2 (mitochondrial ribosomal protein S2)
- RRS1 (regulator of ribosome synthesis 1)
- PPARG (peroxisome proliferator activated receptor gamma)
- FPGS (folylpolyglutamate synthase)
- MRPL12 (mitochondrial ribosomal protein L12)
- ZBTB35 (zinc finger and BTB domain containing 35)
- SCAND1 (SCAN domain containing 1)
- RNF128 (ring finger protein 128)
- MYC (MYC proto-oncogene, bHLH transcription factor)
- TMEM223 (transmembrane protein 223)
- PNMA2 (PNMA family member 2)
- HES1 (hes family bHLH transcription factor 1)
- FABP5 (fatty acid binding protein 5)
- YWHAE (tyrosine 3-monooxygenase/tryptophan 5-monooxygenase activation protein epsilon)
- GNAS (GNAS complex locus)
- HOXA10 (homeobox A10)
- SOX4 (SRY-box transcription factor 4)
- NFKBIA (NFKB inhibitor alpha)
- TIMM9 (translocase of inner mitochondrial membrane 9)
